# MREG

Organism: Homo sapiens
Source: Harmonizome dataset CM4AI KOLF21J CRISPRi Gene Perturbation Atlas
Set type: gene perturbation
Association: gene-gene perturbation associations by differential expression of gene A following perturbation of gene B
Measurement: gene expression by RNA-seq

melanoregulin.  (NCBI Entrez Gene Database, 55686)

Increased expression (263):
ODF1, SEL1L2, LOC122539214, TACSTD2, SELENOI, CDK3, MSX1, NEUROD4, GABRA1, ADRA1D, DUSP2, ANXA8, TCN1, TMEM213, CRHR1, TAMALIN, EDN1, DRC3, PATL2, MMP3, SPNS2, FAM110D, COL7A1, C1orf105, RPA4,
MYBPHL, SIX3, UPK3B, WEE2, TRIM15, BTC, SLC4A9, CD1D, SLC6A2, ALOX15, CTRC, RASL10A, SPOCK2, RXFP1, HPCAL4, RXFP2, CLEC19A, SLC25A46, SLC25A45, ABCG4, F7, HCST, TDRD6, GMFG, LRRC10B,
NXPH4, KYNU, SYCE3, KIF2B, CRYGA, CYP4F12, FGFR3, RFPL2, OR2AG1, SLC22A13, C6orf58, ADAD2, LRG1, SPOCD1, UCN3, RSPO3, GPR20, C11orf86, TRIM73, PTK6, SLC22A16, LOC107986837, CPHXL2, IRAG2, SPATS1,
SFTPA1, TMOD4, CNNM1, MGAM, PLN, SLC2A5, SLC2A7, RSPH4A, EOLA1, CCDC198, PLPP4, OR9H1, OR1R1, PRR20G, LINC02762, LOC124906010, LOC124903233, CLEC20A, MEIOSIN, GARIN1A, JAML, AJM1, GIPR, CYP2C8, TMPRSS7,
RNF113B, LRIT3, CXCL16, MSX2, CALCA, BBS5, EDAR, PRB2, PCDHA2, FOXD1, OR2A7, FAM186A, MYOT, PIWIL1, DOK7, SPATA22, KCND1, TBX10, SYT15, ARMC12, ARHGAP15, OOSP1, GTSF1, TACR2, S100B,
ELAVL3, BTNL3, DNAH10, C18orf63, LRTM2, GSTT2B, BTNL2, CRYBB3, CXCR4, HPX, SLC47A2, CPA2, RAD21L1, ERICH6, KCNK4, PAGE2B, NUTM2D, STMND1, LPAR5, ALOX15B, SULT2B1, RORC, CEACAM16, NGB, TFAP2A,
CLEC4C, MAB21L1, ALOXE3, CTSF, RMND1, OR13G1, CLUL1, INSL6, KCNA7, LAMB3, TM4SF19, LIF, MB, LYZ, SYNGR4, SMIM10, CHI3L2, P2RX6, CYP24A1, TEX12, FAM135B, CHRNA6, HLA-DQA2, ITGB7, RIPPLY2,
SLC17A8, SNAP91, ICAM5, PRSS22, PODN, ADAM21, MMEL1, CHST5, RDH16, IL37, MRGPRX3, ZC3H11B, GLB1L, MNX1, CSTF2, LANCL3, FOXG1, SPINT4, BTBD16, TMPRSS13, NR2F2, PRDM16, LGALS2, PGBD4, TSHZ1,
PADI1, LCP2, KCNJ10, TOP2B, CCDC87, CD80, CUTC, HEATR3, SLC25A20, CHST8, ADAMTS4, ZBTB42, GRM1, C13orf42, PLEKHA1, DOCK9, SLC35E3, MRPS30, GAREM2, CCDC178, ADAMTS10, KCP, ADGRD1, RGS7BP, TMEM42,
RFC2, POP1, NIPA1, ORC2, BCAT1, PTGES3, IQSEC2, TRPT1, KLHL3, TNFRSF10D, BMF, IPO4, DEPDC4, CNTN4, MRFAP1L1, TXLNG, DYRK4, TSC2, PUS7L, NREP, LIAS, NDUFS1, ZNF672, TMEM14A, PARP4,
MB21D2, CTNNA1, CHPF, CISD1, IL6ST, EFR3A, ULK1, GRAMD4, CADM4, MED31, AHDC1, MAGED2, ZNF34

Decreased expression (125):
- BOC (BOC cell adhesion associated, oncogene regulated)
- ZNF530 (zinc finger protein 530)
- GAREM1 (GRB2 associated regulator of MAPK1 subtype 1)
- SEMA6C (semaphorin 6C)
- RDH12 (retinol dehydrogenase 12)
- CCDC184 (coiled-coil domain containing 184)
- ZBTB38 (zinc finger and BTB domain containing 38)
- CASKIN2 (CASK interacting protein 2)
- CCNYL1 (cyclin Y like 1)
- R3HDM2 (R3H domain containing 2)
- ARSD (arylsulfatase D)
- SLC15A2 (solute carrier family 15 member 2)
- MAP1LC3B2 (microtubule associated protein 1 light chain 3 beta 2)
- SLC35F4 (solute carrier family 35 member F4)
- SPDYE17 (speedy/RINGO cell cycle regulator family member E17)
- C9orf43 (chromosome 9 open reading frame 43)
- FGF8 (fibroblast growth factor 8)
- PFKFB1 (6-phosphofructo-2-kinase/fructose-2,6-biphosphatase 1)
- C5orf58 (chromosome 5 open reading frame 58)
- PPM1M (protein phosphatase, Mg2+/Mn2+ dependent 1M)
- CD79B (CD79b molecule)
- BCAN (brevican)
- DGAT2 (diacylglycerol O-acyltransferase 2)
- TRAM1L1 (translocation associated membrane protein 1 like 1)
- UPP2 (uridine phosphorylase 2)
- C12orf42 (chromosome 12 open reading frame 42)
- OR2A14 (olfactory receptor family 2 subfamily A member 14)
- SLC16A8 (solute carrier family 16 member 8)
- DRP2 (dystrophin related protein 2)
- KCNIP2 (potassium voltage-gated channel interacting protein 2)
- SERPINF2 (serpin family F member 2)
- CBY3 (chibby family member 3)
- TLR5 (toll like receptor 5)
- PNPLA7 (patatin like domain 7, lysophospholipase)
- DIO1 (iodothyronine deiodinase 1)
- PCDHB15 (protocadherin beta 15)
- RASL12 (RAS like family 12)
- C22orf15 (chromosome 22 open reading frame 15)
- ADRA2B (adrenoceptor alpha 2B)
- LYG1 (lysozyme g1)
- ZNF70 (zinc finger protein 70)
- FAM151A (family with sequence similarity 151 member A)
- RIPK4 (receptor interacting serine/threonine kinase 4)
- INSL3 (insulin like 3)
- LYPD1 (LY6/PLAUR domain containing 1)
- HTRA3 (HtrA serine peptidase 3)
- NAP1L5 (nucleosome assembly protein 1 like 5)
- SKAP1 (src kinase associated phosphoprotein 1)
- MORN2 (MORN repeat containing 2)
- GSDMB (gasdermin B)
- FUZ (fuzzy planar cell polarity protein)
- SEC61B (SEC61 translocon subunit beta)
- MORF4L2 (mortality factor 4 like 2)
- MED9 (mediator complex subunit 9)
- CDK5RAP1 (CDK5RAP1 mitochondrial tRNA methylthiotransferase)
- NDUFAF6 (NADH:ubiquinone oxidoreductase complex assembly factor 6)
- SIAE (sialic acid acetylesterase)
- PF4 (platelet factor 4)
- CAB39L (calcium binding protein 39 like)
- LOC728743 (zinc finger domain-containing protein LOC728743)
- GJB7 (gap junction protein beta 7)
- SYCE1L (synaptonemal complex central element protein 1 like)
- SREBF2 (sterol regulatory element binding transcription factor 2)
- GOLGA5 (golgin A5)
- MAP2K4 (mitogen-activated protein kinase kinase 4)
- IKBIP (IKBKB interacting protein)
- FHL1 (four and a half LIM domains 1)
- PIGQ (phosphatidylinositol glycan anchor biosynthesis class Q)
- SUV39H1 (SUV39H1 histone lysine methyltransferase)
- SLC38A12 (solute carrier family 38 member 12)
- SLC38A2 (solute carrier family 38 member 2)
- CBARP (CACN subunit beta associated regulatory protein)
- EFCAB6 (EF-hand calcium binding domain 6)
- CDH18 (cadherin 18)
- OR6A2 (olfactory receptor family 6 subfamily A member 2)
- OLFML2A (olfactomedin like 2A)
- ZNF512B (zinc finger protein 512B)
- UBE4B (ubiquitination factor E4B)
- SAV1 (salvador family WW domain containing protein 1)
- AUH (AU RNA binding methylglutaconyl-CoA hydratase)
- TCP1 (t-complex 1)
- CADM1 (cell adhesion molecule 1)
- RANBP10 (RAN binding protein 10)
- P3H1 (prolyl 3-hydroxylase 1)
- CASZ1 (castor zinc finger 1)
- AHSP (alpha hemoglobin stabilizing protein)
- HACD4 (3-hydroxyacyl-CoA dehydratase 4)
- GRK6 (G protein-coupled receptor kinase 6)
- EIF4B (eukaryotic translation initiation factor 4B)
- DLEC1 (DLEC1 cilia and flagella associated protein)
- ADPRHL1 (ADP-ribosylhydrolase like 1)
- METTL14 (methyltransferase 14, N6-adenosine-methyltransferase non-catalytic subunit)
- MNAT1 (MNAT1 component of CDK activating kinase)
- POFUT4 (protein O-fucosyltransferase 4)
- DPPA2 (developmental pluripotency associated 2)
- RWDD2B (RWD domain containing 2B)
- TAOK2 (TAO kinase 2)
- CMTR2 (cap methyltransferase 2)
- HERC4 (HECT and RLD domain containing E3 ubiquitin protein ligase 4)
- SH3BGRL3 (SH3 domain binding glutamate rich protein like 3)
- ABI1 (abl interactor 1)
- SMIM11 (small integral membrane protein 11)
- FARP1 (FERM, ARH/RhoGEF and pleckstrin domain protein 1)
- NUDT8 (nudix hydrolase 8)
- SLC25A25 (solute carrier family 25 member 25)
- ZFP69B (ZFP69 zinc finger protein B)
- ZNF248 (zinc finger protein 248)
- CENPN (centromere protein N)
- PTPN6 (protein tyrosine phosphatase non-receptor type 6)
- FSIP1 (fibrous sheath interacting protein 1)
- COX6C (cytochrome c oxidase subunit 6C)
- ZDHHC16 (zDHHC palmitoyltransferase 16)
- SCRN1 (secernin 1)
- DEGS1 (delta 4-desaturase, sphingolipid 1)
- CHERP (calcium homeostasis endoplasmic reticulum protein)
- PRKCA (protein kinase C alpha)
- A2M (alpha-2-macroglobulin)
- NSRP1 (nuclear speckle splicing regulatory protein 1)
- RNF215 (ring finger protein 215)
- TRMT5 (tRNA methyltransferase 5)
- HMGB1 (high mobility group box 1)
- AFF2 (ALF transcription elongation factor 2)
- LY6E (lymphocyte antigen 6 family member E)
- NUSAP1 (nucleolar and spindle associated protein 1)
- WDR53 (WD repeat domain 53)
